Set: ebselen-3458
Species: Homo sapiens
Database: Harmonizome dataset CMAP Signatures of Differentially Expressed Genes for Small Molecules
Set type: small molecule perturbation
Association: gene-small molecule associations by differential expression of gene following small molecule perturbation
Measurement: gene expression by microarray

Increased expression (97):
- ABCC2 (ATP binding cassette subfamily C member 2)
- ABCC3 (ATP binding cassette subfamily C member 3)
- ACVR1B (activin A receptor type 1B)
- AKR1B1 (aldo-keto reductase family 1 member B)
- AKR1B10 (aldo-keto reductase family 1 member B10)
- AKR1C1 (aldo-keto reductase family 1 member C1)
- AKR1C2 (aldo-keto reductase family 1 member C2)
- AKR1C3 (aldo-keto reductase family 1 member C3)
- AMPD3 (adenosine monophosphate deaminase 3)
- ARL4C (ARF like GTPase 4C)
- ARTN (artemin)
- ATF3 (activating transcription factor 3)
- ATP2B2 (ATPase plasma membrane Ca2+ transporting 2)
- BTF3P11 (basic transcription factor 3 pseudogene 11)
- CBR3 (carbonyl reductase 3)
- CD79B (CD79b molecule)
- CD82 (CD82 molecule)
- CGA (glycoprotein hormones, alpha polypeptide)
- CHKB (choline kinase beta)
- CLCF1 (cardiotrophin like cytokine factor 1)
- CNOT9 (CCR4-NOT transcription complex subunit 9)
- CSF1R (colony stimulating factor 1 receptor)
- CYP4F11 (cytochrome P450 family 4 subfamily F member 11)
- DCAF15 (DDB1 and CUL4 associated factor 15)
- DDR1-DT (DDR1 divergent transcript)
- DHRS2 (dehydrogenase/reductase 2)
- DHX34 (DExH-box helicase 34)
- DLX2 (distal-less homeobox 2)
- DNAJB4 (DnaJ heat shock protein family (Hsp40) member B4)
- DUSP1 (dual specificity phosphatase 1)
- EDNRB (endothelin receptor type B)
- EGF (epidermal growth factor)
- EGR1 (early growth response 1)
- ENTPD4 (ectonucleoside triphosphate diphosphohydrolase 4)
- ERAP1 (endoplasmic reticulum aminopeptidase 1)
- FAM174B (family with sequence similarity 174 member B)
- FECH (ferrochelatase)
- FGF2 (fibroblast growth factor 2)
- FLRT3 (fibronectin leucine rich transmembrane protein 3)
- FOSL1 (FOS like 1, AP-1 transcription factor subunit)
- GABRB2 (gamma-aminobutyric acid type A receptor subunit beta2)
- GCLC (glutamate-cysteine ligase catalytic subunit)
- GCLM (glutamate-cysteine ligase modifier subunit)
- GEM (GTP binding protein overexpressed in skeletal muscle)
- GMPR (guanosine monophosphate reductase)
- GPX2 (glutathione peroxidase 2)
- GSTM4 (glutathione S-transferase mu 4)
- H1-4 (H1.4 linker histone, cluster member)
- HERC3 (HECT and RLD domain containing E3 ubiquitin protein ligase 3)
- HFE (homeostatic iron regulator)
- HMOX1 (heme oxygenase 1)
- HSPA6 (heat shock protein family A (Hsp70) member 6)
- IGFBP5 (insulin like growth factor binding protein 5)
- IL5RA (interleukin 5 receptor subunit alpha)
- IRS2 (insulin receptor substrate 2)
- KCNJ5 (potassium inwardly rectifying channel subfamily J member 5)
- KLK7 (kallikrein related peptidase 7)
- LEPR (leptin receptor)
- LOC399491
- MAFG (MAF bZIP transcription factor G)
- MARK4 (microtubule affinity regulating kinase 4)
- MSL3 (MSL complex subunit 3)
- MVB12B (multivesicular body subunit 12B)
- MYF5 (myogenic factor 5)
- NAB1 (NGFI-A binding protein 1)
- NR4A1 (nuclear receptor subfamily 4 group A member 1)
- ONECUT2 (one cut homeobox 2)
- OSGIN1 (oxidative stress induced growth inhibitor 1)
- PHF20 (PHD finger protein 20)
- PI4K2A (phosphatidylinositol 4-kinase type 2 alpha)
- PIM1 (Pim-1 proto-oncogene, serine/threonine kinase)
- PLAT (plasminogen activator, tissue type)
- PLEKHO2 (pleckstrin homology domain containing O2)
- PPIL2 (peptidylprolyl isomerase like 2)
- PRSS22 (serine protease 22)
- QPCT (glutaminyl-peptide cyclotransferase)
- QTMAN (queuosine-tRNA mannosyltransferase)
- RECQL5 (RecQ like helicase 5)
- REEP1 (receptor accessory protein 1)
- RSPH14 (radial spoke head 14 homolog)
- SCAND2P (SCAN domain containing 2 pseudogene)
- SLC1A4 (solute carrier family 1 member 4)
- SLC24A3 (solute carrier family 24 member 3)
- SLC35A2 (solute carrier family 35 member A2)
- SLC6A6 (solute carrier family 6 member 6)
- SLC7A11 (solute carrier family 7 member 11)
- SQSTM1 (sequestosome 1)
- ST3GAL2 (ST3 beta-galactoside alpha-2,3-sialyltransferase 2)
- TENT5C (terminal nucleotidyltransferase 5C)
- TNFRSF11B (TNF receptor superfamily member 11b)
- TRIM16 (tripartite motif containing 16)
- TRIO (trio Rho guanine nucleotide exchange factor)
- TXNRD1 (thioredoxin reductase 1)
- UPP1 (uridine phosphorylase 1)
- YIPF2 (Yip1 domain family member 2)
- ZHX3 (zinc fingers and homeoboxes 3)
- ZNF778 (zinc finger protein 778)

Decreased expression (97):
- PCNX4 (pecanex 4)
- SIRT2 (sirtuin 2)
- NIPAL2 (NIPA like domain containing 2)
- ARHGAP45 (Rho GTPase activating protein 45)
- FLT4 (fms related receptor tyrosine kinase 4)
- CORO2A (coronin 2A)
- CST6 (cystatin E/M)
- BCAS1 (brain enriched myelin associated protein 1)
- FAM30A (family with sequence similarity 30 member A)
- OTUD3 (OTU deubiquitinase 3)
- NMU (neuromedin U)
- MYL5 (myosin light chain 5)
- LINC00115 (long independently transcribed non-coding RNA 115)
- CASZ1 (castor zinc finger 1)
- PRICKLE3 (prickle planar cell polarity protein 3)
- ASL (argininosuccinate lyase)
- GHR (growth hormone receptor)
- FBXL6 (F-box and leucine rich repeat protein 6)
- BCL11B (BCL11 transcription factor B)
- NUS1P3 (NUS1 pseudogene 3)
- PRR15L (proline rich 15 like)
- NPY1R (neuropeptide Y receptor Y1)
- SCYL2 (SCY1 like pseudokinase 2)
- KIF13B (kinesin family member 13B)
- PUS7L (pseudouridine synthase 7 like)
- C21orf91 (chromosome 21 open reading frame 91)
- CYP26A1 (cytochrome P450 family 26 subfamily A member 1)
- PRKCD (protein kinase C delta)
- BRINP3 (BMP/retinoic acid inducible neural specific 3)
- GRAMD4 (GRAM domain containing 4)
- DHX35 (DEAH-box helicase 35)
- CDK20 (cyclin dependent kinase 20)
- CHST10 (carbohydrate sulfotransferase 10)
- ZFYVE16 (zinc finger FYVE-type containing 16)
- ELMO3 (engulfment and cell motility 3)
- CDK3 (cyclin dependent kinase 3)
- FAM169A (family with sequence similarity 169 member A)
- TSPAN14 (tetraspanin 14)
- KLHL26 (kelch like family member 26)
- NCSTN (nicastrin)
- ATP7B (ATPase copper transporting beta)
- BEX4 (brain expressed X-linked 4)
- AEN (apoptosis enhancing nuclease)
- PACSIN3 (protein kinase C and casein kinase substrate in neurons 3)
- ADAM15 (ADAM metallopeptidase domain 15)
- PGM1 (phosphoglucomutase 1)
- KITLG (KIT ligand)
- BICRA (BRD4 interacting chromatin remodeling complex associated protein)
- XRCC1 (X-ray repair cross complementing 1)
- LRP3 (LDL receptor related protein 3)
- DLEU2 (deleted in lymphocytic leukemia 2)
- GMEB1 (glucocorticoid modulatory element binding protein 1)
- HMG20A (high mobility group 20A)
- SP1 (Sp1 transcription factor)
- PSKH1 (protein serine kinase H1)
- SEMA4A (semaphorin 4A)
- PPP4R3B (protein phosphatase 4 regulatory subunit 3B)
- CRYBG3 (crystallin beta-gamma domain containing 3)
- XYLT2 (xylosyltransferase 2)
- DDX6 (DEAD-box helicase 6)
- LIN7A (lin-7 cell polarity scaffold A)
- ZNF205 (zinc finger protein 205)
- CWF19L1 (CWF19 like cell cycle control factor 1)
- MTERF1 (mitochondrial transcription termination factor 1)
- TMPRSS3 (transmembrane serine protease 3)
- C1orf56 (chromosome 1 open reading frame 56)
- LMCD1 (LIM and cysteine rich domains 1)
- IMPACT (impact RWD domain protein)
- CYP2J2 (cytochrome P450 family 2 subfamily J member 2)
- FURIN (furin, paired basic amino acid cleaving enzyme)
- ZNHIT2 (zinc finger HIT-type containing 2)
- PLCB3 (phospholipase C beta 3)
- SAYSD1 (SAYSVFN motif domain containing 1)
- RAPGEFL1 (Rap guanine nucleotide exchange factor like 1)
- IPO8 (importin 8)
- ENTPD5 (ectonucleoside triphosphate diphosphohydrolase 5)
- H2AC17 (H2A clustered histone 17)
- SLC27A6 (solute carrier family 27 member 6)
- LIG4 (DNA ligase 4)
- HDAC4 (histone deacetylase 4)
- RSF1 (remodeling and spacing factor 1)
- CCDC47 (coiled-coil domain containing 47)
- STAG3L4 (STAG3 cohesin complex component like 4 (pseudogene))
- RPH3AL (rabphilin 3A like (without C2 domains))
- IGSF1 (immunoglobulin superfamily member 1)
- THRAP3 (thyroid hormone receptor associated protein 3)
- OR7E156P (olfactory receptor family 7 subfamily E member 156 pseudogene)
- CFD (complement factor D)
- CEP72 (centrosomal protein 72)
- CGREF1 (cell growth regulator with EF-hand domain 1)
- TWF2 (twinfilin actin binding protein 2)
- UNC119 (unc-119 lipid binding chaperone)
- ANAPC2 (anaphase promoting complex subunit 2)
- PP14571
- TARP (TCR gamma alternate reading frame protein)
- FANCC (FA complementation group C)
- VPS33A (VPS33A core subunit of CORVET and HOPS complexes)
